CPC006 U937 6H-perhexiline maleate-10.0
Homo sapiens, Enrichr library LINCS L1000 Chem Pert

Set type: genes differentially expressed after treatment with a drug or compound
Resource: https://clue.io/

Up-regulated or higher (119):
- BATF (basic leucine zipper ATF-like transcription factor)
- KATNA1 (katanin catalytic subunit A1)
- HK1 (hexokinase 1)
- ACAA2 (acetyl-CoA acyltransferase 2)
- CPSF4 (cleavage and polyadenylation specific factor 4)
- PLPBP (pyridoxal phosphate binding protein)
- TMEM106C (transmembrane protein 106C)
- BIRC2 (baculoviral IAP repeat containing 2)
- NPHP4 (nephrocystin 4)
- IL6ST (interleukin 6 cytokine family signal transducer)
- KLHDC8A (kelch domain containing 8A)
- NOTCH1 (notch receptor 1)
- NPTN (neuroplastin)
- IFT122 (intraflagellar transport 122)
- ANKRD34C (ankyrin repeat domain 34C)
- NAV2 (neuron navigator 2)
- CYP2W1 (cytochrome P450 family 2 subfamily W member 1)
- NPAS2 (neuronal PAS domain protein 2)
- CALCRL (calcitonin receptor like receptor)
- CA12 (carbonic anhydrase 12)
- HTR5A (5-hydroxytryptamine receptor 5A)
- C2CD5 (C2 calcium dependent domain containing 5)
- COL4A3 (collagen type IV alpha 3 chain)
- GNB5 (G protein subunit beta 5)
- RELB (RELB proto-oncogene, NF-kB subunit)
- CCDC6 (coiled-coil domain containing 6)
- GUF1 (GTP binding elongation factor GUF1)
- ABHD6 (abhydrolase domain containing 6, acylglycerol lipase)
- AOX1 (aldehyde oxidase 1)
- CDH3 (cadherin 3)
- CXCL5 (C-X-C motif chemokine ligand 5)
- GAS8-AS1 (GAS8 antisense RNA 1)
- CLTA (clathrin light chain A)
- VAMP2 (vesicle associated membrane protein 2)
- CA14 (carbonic anhydrase 14)
- CPA2 (carboxypeptidase A2)
- ACSF2 (acyl-CoA synthetase family member 2)
- CLCN7 (Cl-/H+ antiporter 7)
- ANKRD12 (ankyrin repeat domain 12)
- USP15 (ubiquitin specific peptidase 15)
- FZD9 (frizzled class receptor 9)
- GTF2H3 (general transcription factor IIH subunit 3)
- ARHGAP28 (Rho GTPase activating protein 28)
- DAG1 (dystroglycan 1)
- ETV2 (ETS variant transcription factor 2)
- CYP4A11 (cytochrome P450 family 4 subfamily A member 11)
- IDH3A (isocitrate dehydrogenase (NAD(+)) 3 catalytic subunit alpha)
- CD3E (CD3 epsilon subunit of T-cell receptor complex)
- ELAVL1 (ELAV like RNA binding protein 1)
- NR1H2 (nuclear receptor subfamily 1 group H member 2)
- SMC1A (structural maintenance of chromosomes 1A)
- CCDC81 (coiled-coil domain containing 81)
- ALDH1A2 (aldehyde dehydrogenase 1 family member A2)
- TAF6 (TATA-box binding protein associated factor 6)
- DNMT1 (DNA methyltransferase 1)
- MVB12B (multivesicular body subunit 12B)
- COX7C (cytochrome c oxidase subunit 7C)
- DECR2 (2,4-dienoyl-CoA reductase 2)
- NR0B2 (nuclear receptor subfamily 0 group B member 2)
- CYP2E1 (cytochrome P450 family 2 subfamily E member 1)
- NUDT9 (nudix hydrolase 9)
- PCMT1 (protein-L-isoaspartate (D-aspartate) O-methyltransferase)
- LEPROTL1 (leptin receptor overlapping transcript like 1)
- PRR14 (proline rich 14)
- DSG2 (desmoglein 2)
- ADH5 (alcohol dehydrogenase 5 (class III), chi polypeptide)
- COPS7B (COP9 signalosome subunit 7B)
- CHRDL1 (chordin like 1)
- DR1 (down-regulator of transcription 1)
- ABCF2 (ATP binding cassette subfamily F member 2)
- PKP3 (plakophilin 3)
- AP3S2 (adaptor related protein complex 3 subunit sigma 2)
- CCDC86 (coiled-coil domain containing 86)
- HERC5 (HECT and RLD domain containing E3 ubiquitin protein ligase 5)
- P2RY14 (purinergic receptor P2Y14)
- ARHGEF18 (Rho/Rac guanine nucleotide exchange factor 18)
- TM4SF1 (transmembrane 4 L six family member 1)
- GRIN1 (glutamate ionotropic receptor NMDA type subunit 1)
- KCNK5 (potassium two pore domain channel subfamily K member 5)
- TAX1BP1 (Tax1 binding protein 1)
- ATP2B1 (ATPase plasma membrane Ca2+ transporting 1)
- KAZN (kazrin, periplakin interacting protein)
- CAPN10 (calpain 10)
- ADAMTS7 (ADAM metallopeptidase with thrombospondin type 1 motif 7)
- PGM5 (phosphoglucomutase 5)
- SLC27A3 (solute carrier family 27 member 3)
- MTMR7 (myotubularin related protein 7)
- GCLC (glutamate-cysteine ligase catalytic subunit)
- CCL25 (C-C motif chemokine ligand 25)
- SCYL3 (SCY1 like pseudokinase 3)
- NAXD (NAD(P)HX dehydratase)
- CCT8L2 (chaperonin containing TCP1 subunit 8 like 2)
- JAG2 (jagged canonical Notch ligand 2)
- HHEX (hematopoietically expressed homeobox)
- MPZL1 (myelin protein zero like 1)
- TBC1D1 (TBC1 domain family member 1)
- P2RY2 (purinergic receptor P2Y2)
- ABR (ABR activator of RhoGEF and GTPase)
- BTBD3 (BTB domain containing 3)
- RBCK1 (RANBP2-type and C3HC4-type zinc finger containing 1)
- ALOX5AP (arachidonate 5-lipoxygenase activating protein)
- IL22RA1 (interleukin 22 receptor subunit alpha 1)
- IGFBP1 (insulin like growth factor binding protein 1)
- IMPDH1 (inosine monophosphate dehydrogenase 1)
- CEP76 (centrosomal protein 76)
- HDGFL3 (HDGF like 3)
- ASRGL1 (asparaginase and isoaspartyl peptidase 1)
- REEP5 (receptor accessory protein 5)
- FBXO9 (F-box protein 9)
- CLPX (caseinolytic mitochondrial matrix peptidase chaperone subunit X)
- IGHM (immunoglobulin heavy constant mu)
- TRIM13 (tripartite motif containing 13)
- COPS8 (COP9 signalosome subunit 8)
- NCR3 (natural cytotoxicity triggering receptor 3)
- BTD (biotinidase)
- XK (X-linked Kx blood group antigen, Kell and VPS13A binding protein)
- PHKA1 (phosphorylase kinase regulatory subunit alpha 1)
- FRS2 (fibroblast growth factor receptor substrate 2)
- CIZ1 (CDKN1A interacting zinc finger protein 1)

Down-regulated or lower (79):
ADAMTS8, AKAP13, ARHGAP35, ASMT, ATP2A3, ATP2B2, ATXN7L1, BRCA2, BTC, CADM3, CAMKK2, CDK1, CDK6, CHI3L1, CLDN7, CNNM3, CRYZL1, CTTN, CUL3, CYP1A1, DCTN5, DDX10, DDX6, DEPDC5, DHRS7B,
EEF1G, EGR1, ERN1, ETHE1, ETV6, EXOC1, EXOC3, FBN1, FERMT1, G3BP2, G6PC2, GABRA4, GABRR2, GATA3, GBA1LP, GFRA2, GNRHR, HADHB, HEMK1, HMG20B, HNF4A, HSD17B12, IGHM, KCNJ12, LINC00588,
LINC00652, LPGAT1, LRRC15, NR2F6, NRF1, NUDT7, NUP160, PLXNA1, PMPCA, PNLIPRP2, PTPRK, QTMAN, SFN, SIKE1, SLC22A1, SSTR3, ST3GAL6, TNFRSF4, TRIB1, ZBTB3, ZNF783, ZNF839, ZNF862, ZNHIT2, ZPBP,
ZSCAN12, ZSCAN16, ZYX, ZZEF1
